# Cell-essential genes in SK-MEL-30

Organism: Homo sapiens
Source: BioGRID ORCS
Library: Avana (CRISPRn, knockout, Cas9)
Format: Pool, negative selection
Genes scored: 17670
Analysis: CERES
Hit criterion: Score.2 (FDR) < 0.05
Study: Meyers RM (2017), PMID 29083409

To identify gene hits at an FDR < 0.05, ORCS estimated FDRs for the CERES Avana dataset using customized gold-standard positive and negative sets of genes. The custom positive set included genes essential in at least 90% of cell lines in both the CERES Avana dataset (PMID:29083409) and the 10 lines included in Bertomeu et al. (PMID:29038160). The custom negative set included genes essential in zero cell lines from one of the two datasets and in <=10% of the other dataset.

Hits (1546):
WEE1 RAN RPL23 YRDC MYC NIP7 TXN TXNL4A POLR2L BUB3 TRMT112 SNRNP200 ANKLE2 RPL37 DPAGT1 SARS1 RRM2 RUVBL1 PCNA RPAIN WDR43 RNGTT FARSB EIF2S1 PLK1
RPS20 PPWD1 FBL CPSF4 MASTL SF3A1 SF3B4 CCT3 AIRIM SNRPF SUPT6H PFDN2 PSMA6 ATP6V1B2 VPS25 BUD31 DNAJC17 POLR2I DBR1 RPS25 RPL27 PRPF8 RPS6 PSMB3 DDB1
PSMA3 POLR3H VCP PSMD14 NELFB SNRPD1 CDC5L SNRPE UTP4 PSMB6 RPS11 SNRPB LUC7L3 COPB1 RRM1 PAFAH1B1 TRRAP ATP6V1F CHAF1B CDC27 GINS2 XPO1 RPLP0 RACK1 TCP1
CDCA8 RPS29 CDC16 DHX37 RBM25 DTYMK PRPF31 CHEK1 TRNT1 PRPF19 LRR1 POP5 ATP6V1A RPS15A RPL10A NOP58 PRELID1 RSL24D1 SPC24 RPL12 HNRNPK RNPC3 PSMA1 RPL18 RPS3
U2AF2 CHMP6 PSMB4 POLR3A RPS16 SFPQ YARS1 SF3B5 EXOSC3 ATP6V0C SS18L2 KIF11 PPP2R1A RPL9 RACGAP1 CDC123 TNPO3 SF3B1 TOP2A FAU COPG1 PDRG1 RPS8 PRPF38B RPS27A
CDC45 PSMD6 SAE1 SNRPA1 BUB1B POLR2E TRIAP1 XRCC6 EIF3E RPAP1 NCAPG DDX47 GPN1 EIF3G WDR82 SRP14 SMC2 CLTC MAT2A CENATAC TARS1 SNAPC5 MTREX LSM8 ATP6V0B
DDX49 ATP1A1 PDCD2 KANSL3 LYRM4 SF1 POLR1C RPL24 LSM2 PSMD7 CDK7 EEF2 ALG1 INTS3 CENPW RPS13 RPL5 SNRPD2 OSGEP UTP15 HSPA5 RPLP2 HYOU1 PMPCB DAD1
PAK1IP1 RPL7 RPL11 DDX56 RPS9 SLU7 NUP43 WDR75 RCC1 RUVBL2 TBCA EIF3A MMS22L SNRNP25 DHX8 SF3B3 TBC1D3H NEDD1 BIRC5 WDR77 EIF5 ZMAT2 TBC1D3C SMC3 RPS14
EIF3B CIAO1 MIS18A COPB2 SUPT5H SRSF2 PSMD4 CLNS1A RBBP5 ORC6 DCLRE1B NACA EXOSC6 COPS6 PSMA7 RPS3A RFC3 EIF4A1 TUBB U2AF1 SBDS SOD1 RPA1 RPL13 ZNHIT2
DONSON PABPN1 GSPT1 CTCF SNW1 CACTIN PPP4C ACTR1A RPS5 IK SMU1 DHX33 KARS1 GUK1 CENPK PSMD3 USP5 PDCD11 PSMG4 RBM8A NFS1 NLE1 NOC3L HSPD1 TAF6
NUS1 KPNB1 TBCB H3C15 NUP133 CPSF2 AFG2B RPS19 ALG2 POLE POLR3K NDC80 RPL27A ESPL1 SPC25 GTF3A INTS4 CWC22 POLR2J AURKB PSMB5 SSRP1 NCAPD3 PMF1 DYNC1H1
RPP21 DDX10 RPL32 INTS6 THAP1 TUBGCP4 EIF4A3 RPL17 CKAP5 CDC23 U2SURP RPL6 CSNK2B ETF1 SHQ1 PHB1 INTS9 TONSL TIMELESS PHF5A MED6 TMED7 MTBP EIF1AD ARMC7
MCM5 RPS24 PCF11 EIF3CL CHORDC1 RPL19 CIAO3 SRSF7 IPO7 FCF1 ANAPC2 HMGCS1 NOP56 PWP2 CDC7 DCTN5 NIFK MIS18BP1 RPL15 ANAPC11 UBL5 SNRPD3 CCT4 TTI1 ARCN1
MED30 CDC20 ARL2 XAB2 GPN3 BUD23 ACTR2 TANGO6 GINS1 PELP1 POLR3B SEM1 CHMP4B DYNLRB1 SSU72 STRAP ESF1 SNAPC3 PSMA2 WDR5 KRI1 CPSF3 UBTF PSMC6 INTS11
SRP72 NUP93 CHMP5 ZPR1 GEMIN6 RFC5 SMG1 PAM16 RPL7A TRAPPC1 SBNO1 NUF2 NOL10 WARS1 RPP40 SMC4 DDX42 TIMM10 SF3A2 RRP12 URB1 RPS17 COPA BANF1 ECD
ALDOA PRPF38A SENP6 TUBGCP2 NSF SAP30BP AARS1 DUT NAT10 UBA2 INTS5 EIF3M UBE2M PMPCA TFRC VMA22 SAP18 DHPS POLR1F SNAPC1 NCBP2 POLR2B RFC2 HNRNPC SYS1
PPP1R12A NUDT21 IMP4 PSMA4 SNRNP35 POLR2D ISY1 PRIM1 TTC27 ZNF830 SEC13 CFAP298 BRD4 ANAPC4 NCBP1 MCM2 SRSF3 CCNA2 USP36 SNRPG MTOR CCND1 EIF3I PGS1 EEF1G
ABCE1 URI1 TUBGCP5 SOD2 CLP1 MDN1 BRIX1 RPL35 DTL FOXD4 WDR55 RPL14 PI4KA POLR2A DDX41 CDT1 ALYREF RPP30 SRP54 ATP6V1G1 EXOSC8 RPL18A MED11 TSR1 ST20-MTHFS
NOC4L MPHOSPH10 NARS1 GAPDH OR4F4 KAT8 PRELID3B POLR2H PSMB1 GTF2A2 FEN1 EMC3 TUBGCP3 SOX10 NAA50 CDC6 HEATR1 CDC40 SNRNP70 CAPZB CHCHD4 H3C13 CHAF1A NHLRC2 GRPEL1
PRPF4 KIN LONP1 EIF2B4 CENPN TINF2 HINFP ATP2A2 PPIL4 SMG6 TAF1C RRN3 PPA1 RPL23A NRAS MRPL21 OTOP1 CENPA MVD ERCC2 RPS12 GGPS1 SEH1L GRWD1 SYF2
UPF1 PHB2 LTO1 MAK16 RSL1D1 NOP16 NCAPH QARS1 PUF60 EIF6 SF3B2 PRMT1 TAF5 CDIPT EIF3F RPL8 EIF4G1 RAE1 MNAT1 POLR1B RPL29 CHD4 POLE2 RAD9A VIRMA
HAUS1 SETD1A WDR12 FERMT2 WBP11 UBC POLR1A PSMG1 EIF4E POLD3 PSMB2 RPL4 YKT6 MED17 GMPPB EIF3H INCENP CCT5 DDX55 METTL16 PIK3C3 NOL6 CSE1L HAUS5 DNM2
INTS1 NELFA ARGLU1 RBM22 EIF2B3 SGF29 RPS2 SRFBP1 ISCU FMC1-LUC7L2 H2AZ1 RPL26 TOMM40 SUPT16H TUT1 DYNC1I2 HSPE1 PSMA5 DHX15 SMN2 IARS1 KIF18A NUP88 GTPBP4 ELAC2
MEPCE DHDDS CMPK1 HDAC3 SNRNP27 SLC39A7 ZBTB11 BCLAF1 VPS13D HSPA9 INTS7 OIP5 CRCP BRAF TBL3 SF3A3 THOC7 MAD2L2 DDX18 THOC1 RABGGTA GINS3 CTNNBL1 GTF2B FIP1L1
TPX2 CHMP2A NUP62 RPLP1 SNAPC2 WDR7 PGAM1 ALG11 RPS23 WDR18 PDAP1 UTP20 POLR1E TAMM41 AKIRIN2 ERH LETM1 IPO11 SPOUT1 PSMC5 COPE ELP5 KIF23 RNMT EIF2B1
PCBP2 AURKA NMD3 CHERP RPL31 POLD1 NCAPH2 EIF5A DOLK UPF2 RPL36 PGD EXOSC4 SCFD1 RIOK2 DCTN6 OSTC EMC7 PSMD8 AQR POLR2G NDOR1 MED8 MCM7 RPL38
SLC7A6OS ECT2 RGPD6 NAA15 WDR3 NAPA CDC73 DRAP1 SCAP PSMC2 CDK9 TRAPPC4 TBCD EIF2B5 XRN2 ACTR8 AK6 PREB UBA3 RPP14 EMC1 VPS18 CEP131 TOP3A GARS1
AFG3L2 PSMD1 SNF8 GPS1 WNK1 KRTAP5-7 TTI2 ATR MOCS3 RPS15 CUL2 ACTR10 DPH3 NUP85 RPL3 NUCLEOLIN SMG5 NOP10 NVL HAUS3 YARS2 RTCB SRBD1 RPS28 YJU2B
PPP1R10 YJU2 GTF2E1 EFTUD2 HEMK2 RBBP8 CRNKL1 HIRA PSMC3 KDM2A HYPK NOP14 PTPA SRSF11 UBR4 GTF2E2 EXOSC2 CDCA5 BRF2 NCAPD2 COPS8 POLR3F PPAN NUBP1 TSEN54
ELP2 FBXO5 PNKP SEC61A1 TRAPPC3 RPL13A TMEM258 SUPV3L1 ARIH1 PFDN6 FDPS POLR2C DARS1 DDX23 CDK11A RABGGTB CCDC174 PABPC1 SUMO2 VPS35 EEF1A1 RPS27 BRF1 MVK TUBG1
PELO MARS1 GFER CCT6A LINC03124 EEF2KMT TEN1 UTP23 RHOA PLRG1 IPO9 MRTO4 UBE2L3 TRAIP KAT5 NSA2 HNRNPL NEDD8 DCTN3 CSTF1 TGS1 TOMM20 MMS19 CCNH CEBPZ
COPS2 CMTR1 WDR74 SMARCB1 KTI12 PWP1 YPEL5 PDE4DIP RBBP6 BMS1 TERF2 CEP43 NXF1 TSEN2 RPA3 RBM48 ATRIP POLR2K SRP9 DDX54 SPRTN METTL3 RRP15 RBBP4 RPTOR
RBM17 H2BC13 TPR CWF19L2 NUTF2 NUP205 TOPBP1 VRK1 SEC61G MFAP1 CARS1 ATP6V1H SKIC8 IARS2 RMI1 TELO2 DDX24 EBNA1BP2 PKMYT1 LENG8 ANAPC1 PSMD13 COASY USPL1 GOSR2
CTU2 ESS2 RPSA AHCY NAE1 NFYC TICRR NUP98 WBP1 TSG101 PSMB7 TPI1 NOL9 VARS1 NPAT CDK1 BUD13 PCID2 TARDBP PPP2R3C PAXBP1 RPS18 TRA2B LSG1 RAD21
PCBP1 DOHH PPP1R8 ZNF207 RPE VPS51 NOP2 ZMAT5 LTV1 ACTR6 RBM42 KCMF1 XRCC5 TUBGCP6 ELP1 SART3 SNIP1 RBM39 YY1 CNOT3 MED26 PSMD2 SASS6 NSMCE3 GTF2A1
COPS5 LSM7 TEX10 NAA20 YBX1 NUP107 DIMT1 HSCB CHCHD1 RPL28 TFIP11 C9orf78 MCMBP SRSF10 DMAP1 USP18 H2AC20 PRPF40A FBXO42 PPIL1 URM1 ATP6V1C1 RBM19 PAF1 ILF2
OR11H1 BRCA2 LSM4 TPT1 PFDN1 ADSL FAM32A TIMM44 BUB1 NPLOC4 MED4 ACTL6A PRPF6 MED28 AP2S1 TICAM2 SRRT EIF4B CYCS SF3B6 RBM15 PSMD12 RCL1 TRAPPC8 IFITM3
GINS4 HARS1 CRTC3 PSME1 PKM TOMM22 CHMP3 RUMY2 RAD17 GNB1L DNAAF10 RPA2 RPS7 ELP3 RBM14 ATP6V1E1 ILF3 PSMG3 TRMT5 CRKL ARF4 DBF4 UBE2I DDOST PLK4
SRP19 BYSL CEP192 RAD51C MED9 TLN1 NOTCH2NLA PTPN23 CENPE TERF1 SNU13 RPN1 CSTF3 GOLGA8K SGO1 TAF1B H2BC4 TAF1D MAX PRKRA WDR83 FBLIM1 RBM28 LSM6 AP2M1
PFN1 ELP6 GOLGA6L1 BIRC2 FDXR GPN2 NBPF15 MYBBP1A OGDH AATF TRAPPC5 SRRM1 UBE2N PDS5A POLA2 PPP1CB EXOSC10 SDHAF2 PRPF3 CDC37 UFM1 SNRPC PDCL GTF2H4 RBAK-RBAKDN
EPRS1 TAF8 KRR1 WDR24 NCAPG2 GGTLC2 NDUFAF8 ANKRD20A2P OR4N2 CXXC1 DSN1 ZBTB35 NUP54 EIF2B2 NOP9 SCD NAA25 COX7C PPIA GLE1 POLR2F KIF14 HNRNPM NUP214 HAUS6
SDHD ACACA PHAX HAUS8 CNIH4 KNL1 HNRNPH1 MED19 PNPT1 NRDE2 POLR3D SRSF1 METTL14 RNF4 MRPS21 CINP VHL HJURP DR1 SLC35B1 PNN TNNT2 H2BC11 METTL1 CTDP1
CDAN1 NOB1 TP53RK TAF2 TUBA1B VPS28 CPSF6 GNL2 POLR3E SIN3A UQCRH RPL7L1 RAC1 RIOK1 RPAP3 AVEN CCT2 ITGAV ADAR NRBP1 PSMD11 TEDC1 RPN2 AFG2A SETD2
ROMO1 RBMXL1 COPS3 WDR70 TSEN34 SPCS3 XPO5 POLR1H POP1 MRE11 GCN1 BDP1 MCM4 NOP53 WTAP DDX19A CIAPIN1 AHCYL1 GMPS EXOC4 REV3L MRPL43 DNAJC13 TTK CPSF1
OR5H1 TUBB8 TSFM USP37 UTP25 GBF1 RPL34 FAM25G XRCC3 YEATS4 VPS37C AQP7 GFPT1 CFDP1 NOL8 SART1 PPP1R2 LIMS1 SDE2 SMG7 CLSPN WDR25 TMA16 H2BC18 RPS21
ATL2 EXOC5 UGCG USP8 RGP1 OR5L2 VPS41 NUCB1 MRPL38 ZNF407 VMA12 TBCC NUP160 AAMP DENR CENPH PYM1 RANGAP1 TAF7 POTEG NKAPD1 MCM3AP TRAPPC11 WDR46 MED1
H2BC14 MRPL10 CDK4 ORC1 SMNDC1 ADAT2 ATXN7L3 ZBTB17 DCPS LARS1 GTF3C1 NPIPA1 MLST8 PTK2 MKRN1 SNAPC4 BAP1 GEMIN5 NAF1 USP7 BOP1 GAR1 C19orf53 RPF1 THOC3
EIF4G2 ACTG1 TCOF1 METAP2 GSTT2B STN1 C3orf38 RPL30 DDX59 MRPL4 HNRNPU TTC4 SUGP1 ZC3H8 ANKRD49 UFD1 ELOB DNAJC11 DHX29 TROAP CCDC6 PLA2G10 SLC25A28 FTSJ3 EMC4
FNTB PPIL2 EIF3J DHX16 HGS LENG1 SKP1 SPDYE1 THOC5 MRPL20 MBTPS1 SEC61B SSB PTPMT1 ARGFX H3C3 EIF3D ISCA2 H2BC6 DAXX ESPN NHLRC1 RPF2 RTRAF POT1
CAP1 RB1CC1 EIF1 SYMPK ARFRP1 INTS13 RPL36AL PPP1R11 NOPCHAP1 WDHD1 HAUS4 HSD17B12 CNOT9 NUDCD3 SLC3A2 UTP18 MSTO1 ABHD11 METTL17 TIPIN NELFE SNUPN ESRRA FXN SAMM50
ELMO2 KATNB1 ZNG1E IFNLR1 IPO13 ISG15 UBA5 CPT2 SMARCA5 STX5 UBAP1 MRPL12 DYNLL1 RAD51 ORC5 H3C10 MED29 IMP3 SRP68 TAF12 COG3 LCE1C DNM1L BORA AGO2
BRAT1 SYVN1 H2AC4 MRGBP BANP RRP1 PPP6C CEP152 GTF3C5 ELL EXOSC5 INTS8 GTF2H2C DOCK7 TSPYL5 ATP5F1E 729574 GNL3 BRK1 RAD51D AHCTF1 EFL1 TKT ACLY DLST
ZNG1B MAFF NUDT4 ZC3H18 MAPRE1 HAMP PDCD7 USP17L5 NR2C2AP FNBP4 PRMT5 ASF1A MUS81 NFYB COPS4 SMG8 VMP1 CCDC78 SPTLC1 ASB4 WHAMM NOL7 RTF2 MED10 H3-3B
PDCD6IP FASN ZSCAN20 KRTAP4-2 PYROXD1 PPA2 GOLGA6A RAB18 PSMC1 IFT74 NFRKB INO80 TMEM184A GPAT2 ELOA3BP COIL KRABD5 SRPRB PRRC2A MSL1 ZNG1C CDC42 SMC5 NUP35 ANAPC5
MCRS1 LCMT1 TUBA1C VPS33A TPP2 BCCIP MRPS5 MGAT1 ENKD1 DPPA5 TIPRL GTF3C6 MRPL49 MRPS16 DERL2 DHX9 C1D EP400 SNRNP48 MRPS23 ERAL1 H1-3 UCHL5 TPRKB FANCM
TPH2 TSC22D2 RGPD2 TAF10 TIMM13 CCNK COG8 RPAP2 TLK2 PSRC1 KCNJ4 FARSA PRAMEF17 SRPRA ZNF253 PFDN5 LAMTOR2 IGSF3 DCTN2 ZNHIT3 NUDC MED27 CUL1 CUL7 NDUFB4
EXOC3 DDX51 CTR9 IPPK DLG1 CSDE1 EEF1B2 OST4 SSBP1 ZFR EAPP MRPS6 MYO18A BRIP1 NOL11 OVGP1 HSD17B4 MCM6 MARS2 PAX3 FAM86B1 TEKT2 CTSW GPHRA NSD1
RCC1L SPATA31A6 CCT8 SRF ZNF574 ZNHIT6 LSM3 MRPS11 POLG2 MED18 EXOSC1 GTF2F2 GLTPD2 TRPV3 KRT8 FBXO28 TFB2M JAZF1 CCDC74B CENPC ZC3H10 MEN1 SON PMVK CAPN10
ZDHHC24 BATF2 METTL23 UQCRFS1 SMC6 COPZ1 IGF1R NSMCE2 CRIPTO UQCRC2 PES1 SPDYE2 TOX4 EARS2 PALB2 PC SNRNP40 PPP1R14B DHX36 HMGN2 UNC45A STX18 ACSL3 ATP5MF FTH1
JOSD1 THG1L NPIPB5 HSF1 RPL41 EEF1AKMT2 CAND1 LSM12 ATP6V1D TOP1 URGCP RSRC2 UTP3 TRMT61A PTTG1 NHP2 GPI DGCR6 MGLL LIN7C INS MRPS10 PHOX2A SHOC2 NELFCD
GTF3C2 SPDL1 SLC4A7 ZCRB1 TIMCC SDHA KCNA10 SLC22A17 MAU2 OGDHL PTMA EXOC8 HS3ST6 PPP1R1B TFAM WBP1L MRPL57 ATP23 CCND3 INTS15 RFC4 RNF20 PRAMEF6 PPY CCS
DNAJC2 MIB1 URB2 CLPS INTS14 PRC1 SKAP1 CCP110 TULP1 SP110 DICER1 TMSB10 DNM1 NBPF3 SUGT1 WSCD2 MAGOH NRF1 FGF10 RRP7A SOX9

Cells: SK-MEL-30 (Melanoma Cell Line)
Setup: Timecourse, 21 Days
Phenotype: cell proliferation
